Gene list: CPC014 HT29 6H-hy-11066-10.0
Species: Homo sapiens
Database: Enrichr library LINCS L1000 Chem Pert
Set type: genes differentially expressed after treatment with a drug or compound
Resource: https://clue.io/

Up-regulated or higher (51):
PPID EI24 MRPL12 TSKU ANKRA2 EAPP NPAS1 ABL1 CAV1 DTNA CLEC4A JPT2 IQCH MAPKBP1 NAXD ALOX5AP HAVCR1 CAPN1 CLPX CCNA2 WSB1 ALDOB EBP VAV3 HDC
TP53 PTPN13 CASKIN2 DENND3 CFAP45 CASC3 TNFRSF11B ACTB BIRC2 LOXL3 CAPN10 CAPN9 GNAI2 PPIB NOC2L MFSD1 ATP6V0A1 XPNPEP2 CCND2 DSG2 AGK HIC2 CLCN7 NOTCH1 CAV2
CDHR1

Down-regulated or lower (31):
- ACOT7 (acyl-CoA thioesterase 7)
- ADRA1A (adrenoceptor alpha 1A)
- AP2S1 (adaptor related protein complex 2 subunit sigma 1)
- ARF1 (ARF GTPase 1)
- ARNT (aryl hydrocarbon receptor nuclear translocator)
- ASF1A (anti-silencing function 1A histone chaperone)
- ASGR2 (asialoglycoprotein receptor 2)
- AURKA (aurora kinase A)
- CA1 (carbonic anhydrase 1)
- CA5B (carbonic anhydrase 5B)
- CBLB (Cbl proto-oncogene B)
- CD68 (CD68 molecule)
- CDC6 (cell division cycle 6)
- CEP57 (centrosomal protein 57)
- CTTN (cortactin)
- DICER1 (dicer 1, ribonuclease III)
- DSCC1 (DNA replication and sister chromatid cohesion 1)
- EED (embryonic ectoderm development)
- FN1 (fibronectin 1)
- GRN (granulin precursor)
- HLA-DRA (major histocompatibility complex, class II, DR alpha)
- IFNA2 (interferon alpha 2)
- LGR4 (leucine rich repeat containing G protein-coupled receptor 4)
- MACF1 (microtubule actin crosslinking factor 1)
- MRPL19 (mitochondrial ribosomal protein L19)
- NCK2 (NCK adaptor protein 2)
- NUP133 (nucleoporin 133)
- PLA2G4A (phospholipase A2 group IVA)
- PRR16 (proline rich 16)
- PYGL (glycogen phosphorylase L)
- RXYLT1 (ribitol xylosyltransferase 1)
